Gene set: GSE182680,GSE182683 7 V 11 DEXAMETHASONE HUMAN
Species: Homo sapiens
Database: Enrichr library RummaGEO DrugPerturbations 2025
Study: GSE182680, GSE182683
Set type: genes differentially expressed after treatment with a drug or compound
Resource: https://rummageo.com/

Up-regulated or higher (810):
SNX19, LONRF2, P2RX4, TMEM154, BMPR2, KLF10, KCNA3, TNFSF10, EPAS1, YPEL3, LSP1, STK17B, SMAD6, ERC2, MDFIC, ERG, ZNF154, UTRN, DNAH10, GDPD5, DPYSL2, IKZF2, GNAQ, CORO2A, CCDC169-SOHLH2,
TMEM164, CPNE3, RBMS1, ACSS2, GBP1, ZNF792, INPP4B, KNTC1, CCM2, ZNF585B, SHISA2, POC1B, NHS, RSPH3, MPZ, NGLY1, RAB44, LRRFIP1, INTS6L, PLEKHA2, STK10, TBC1D4, HDAC7, FAAH2, FBXO25,
SLA2, LRP12, VSX1, MEAK7, RGCC, CARD8, SOCS2, SMAGP, RIPOR2, MLXIP, CASP2, JMJD6, BTG2, USP28, TRIM5, ANGPT1, PRUNE2, GATA3, ZNF395, TSPAN13, PTEN, TMEM254, PRKCH, NFATC2, DNAH17,
ATP8A1, IL17RA, LIF, SYT1, RAPGEF2, OSBPL8, PCYT1B, IKBKB, DNMT3A, SYNE1, OGDHL, ARMH1, CD79B, CLIP1, PRKAR2A, PDLIM5, CHFR, C4orf33, SRXN1, PLIN2, GNE, TTC17, LPIN1, KDM4C, GPR68,
EEPD1, APBA2, CTDSP2, PFKFB4, PDE7A, PAWR, LRRC37A2, SP100, PPP3CA, RNFT2, BATF, AGAP2, ST6GAL1, LAX1, SIRPG, DNASE1, H2AC19, ANKEF1, ALS2, ICOS, DCLRE1C, PRTFDC1, ATP10D, RORA, SIGLEC12,
MIDEAS, CYP4V2, TMEM132D, DHDDS, STAU2, XPNPEP2, GOLGA3, TRIM73, PLEC, RRAS2, GNG2, PON1, ZFP2, GYPC, GRK3, ACACB, ITGA4, KCTD1, PNMA2, RASA3, APOBEC3D, RUNX3, BAZ2B, ADGRA2, MICAL1,
RGS3, LPAR1, BNIP3, TOGARAM2, MBNL1, NUGGC, S1PR1, ICA1L, MAP2K6, ANKRD13A, BAHCC1, SIDT1, FHIT, EPB41L4A, NEGR1, ZNF528, SLC25A24, DENND10, HELB, SH2D3C, CPNE2, PPP1R9B, EPHA5, PPP1R3B, CDC42SE2,
ZNF557, AZIN2, BAG3, TENM1, TESPA1, ZNF347, PALM2AKAP2, TSPAN33, SYNJ2BP, MYOM2, GSDMB, SRGAP2C, FAM20C, STIM1, CBX5, CD84, DNAJB2, IRAK4, CCDC146, SLC9C1, SQOR, RNLS, ANO6, RAB4A, TP53INP1,
CBL, ADGRG5, ZDHHC2, EFCAB14, EFR3A, PLEKHG4, RAB19, TNRC6C, RETREG1, CDH4, HIVEP2, CD47, MICAL3, BCL2A1, HACD4, ETV6, OSTF1, STAT2, CASKIN2, SKAP1, EHD2, CISH, APLN, CELF5, CDON,
ANKRD28, CELF2, GNPTAB, SEC31B, TEP1, OAS3, CAPN5, VPS37B, TRIM56, ABLIM1, VPS13B, IPCEF1, PXK, CUX1, DHX58, ZNF506, SLC25A30, FLII, LIG4, PHACTR1, ATF7IP2, WDFY1, FAM135A, FSBP, SLFN5,
PABPC4L, DENND5A, FREM1, CTSS, RCAN3, RNF138, TMEM156, TBC1D1, CD69, PTGIS, POLH, CCSER2, TP53I11, NDN, PYHIN1, NLRC5, KDM4B, IKZF4, MYO5A, PTGER4, NDFIP2, SERPINB1, ANK3, LITAF, CCDC136,
CTHRC1, UBA7, C10orf53, ALDOC, ZNF836, ABCD2, LRRC28, BOD1L1, STOM, TAGAP, HELZ, DEMA1, RGPD1, NCAPG, BCL11B, KCNJ11, RAP1B, MXRA7, GIMAP4, GRINA, DDAH2, FUT2, ZNF548, BTK, ZNF391,
PRKCE, OSBPL5, CASP10, ARID5B, PPP1R16B, ZNF66, FBN1, H1-4, ANKRD33B, STAMBPL1, ACD, SMIM20, MLLT3, UBXN2B, AFF2, VCPIP1, OAS2, ZNF292, CPT1A, ARHGEF3, ECRG4, AMPD3, VEGFC, PAG1, CEMIP2,
ZNF160, NMRK1, SAMTOR, MAN1A1, RAB11FIP1, HGSNAT, ZNF84, ZNF814, NCKAP1L, LRRN1, PRKCB, ATP8B3, MARCHF9, GABRA5, NDRG1, RAB21, ZNF701, DPF3, ITM2A, APAF1, JAKMIP2, NUDT7, DGKA, PRR33, HLA-E,
FRYL, APOBEC3C, TFEB, SGK3, PPM1K, ATXN1, ASIC1, BCL2, RGPD2, MRC2, KCNAB2, ARFGAP3, TRAM1L1, KLHL3, ZFP82, PHACTR3, RHOBTB1, DOCK11, GPR174, EDEM1, CFH, KLLN, TRANK1, RSAD2, RALGPS1,
ENPEP, SNTB1, CTSB, IL4R, TTLL3, LRRC8E, SELENOP, P4HA1, SLC50A1, ST3GAL5, LGALS8, FADS2, ZSCAN18, TIFA, HACD1, FZD6, RGPD3, CD99, GBP4, ERICH1, FCMR, PHF20L1, RECK, NEXN, CD27,
SPRY1, SYCE2, RBM43, ATP8A2, RBMS2, NSD3, TNKS, KLHL6, PHF11, ZNF175, RASGRP1, MFSD6, SLC40A1, SLC5A3, TUSC3, TRAF3IP3, SORL1, VSIR, DUSP6, MANBA, DPYD, PDK2, TBC1D9, IL16, NLGN4Y,
TMBIM1, AGPAT4, NDST3, OXR1, ZNF280B, ZNF704, P2RX1, AMPH, LMO2, STN1, EEF1AKMT3, SMURF2, PTK2B, KCNK1, DCAF5, ENTPD4, KDM3A, FBXW8, BIN1, CYFIP2, ADGRG1, FGD5, APOL6, PDPK1, VEGFB,
ATP7A, PPFIA4, CLTCL1, TRERF1, NADSYN1, MYO1B, RBL2, TAFA2, SPACA9, MEF2A, P2RY10, PPP1R12A, SLC7A8, RAB5B, FAT1, KDM7A, EXOC6B, CD244, MUSK, SPTBN2, ADAM22, ARHGAP21, CNN2, EGLN1, USP43,
SERINC5, MFSD6L, FAM110C, CYSLTR1, GPRIN3, PLCL2, GIMAP6, GLUL, PSD4, C3orf18, USP20, ATP6V0A2, ITPR2, SH2B3, PRSS21, ST3GAL1, GRK5, ZMAT3, ZC3H6, EZH2, ZNF761, TNF, TNFSF8, PNKD, LPIN2,
PSMA8, ACOX1, RNF130, POLR2J3, ZNF69, ATP6V1E2, PACSIN1, RASSF2, SLFN13, COTL1, ZNF658, CD200R1, CTSH, MPIG6B, STX2, ADAM19, ZBTB25, P2RX7, ERVH48-1, MPHOSPH9, PHYKPL, RASSF4, GOLGA7, GCSAM, CEP112,
TMEM116, BPTF, INSR, VPS35L, SUOX, CRAT, LETMD1, ARID3B, ADGRA3, APOBEC3G, CCRL2, JAM3, APOL1, CLSTN1, KANSL1, FMNL3, MYO1G, SAP30L, PRRG4, LCP2, ZNF470, SYNJ2, ALPK1, SOCS6, ERN1,
GIMAP5, RGS9BP, AMOT, ZNF426, TPST2, RAB37, TSPAN7, HOOK3, UBASH3B, ATP10A, RHOH, ACOT9, MORC4, CD96, TRIM22, BMP2K, C2CD2, SRY, GBP5, SMPD1, LONP1, IFIT2, ARID2, ZNF655, ETS1,
TREML2, PTGER2, NLRP14, ZNF726, VAV3, HACE1, CD58, KLHL5, CREB3L2, SLAMF6, GLDC, MBOAT2, SLC41A2, RNF168, PIK3R5, PLEKHM1, OPTN, TMEM26, POU6F1, PTPRA, CNOT2, IFIH1, ZNF615, HLA-B, TAL1,
TESC, KDM2B, ERP27, RNF24, MSL3B, ZNF737, BIN2, SOAT2, PPP1R18, ATP2B4, TSKS, HSH2D, AK4, ADA2, ANKRD44, TRAF1, PARP14, DHRS3, ARHGEF6, ARAP1, TRIM38, RNF144A, ELF4, SEC14L1, ABRACL,
PITPNC1, USP44, NFKB1, CD248, CLEC12A, KANK1, AGO4, ERGIC1, TMEM184C, POF1B, SGCB, HID1, ETS2, ERP29, GIMAP2, PRPSAP1, MAST4, GIMAP1, FBXO44, RDH10, AACS, CFAP251, CASP8, FER, MSI2,
SLC2A13, IL9R, CASP1, SWAP70, ACVR1, TRIM52, GLIPR1, TRAF5, RTKN2, USP9Y, PFKFB3, DDIT4, STAT5A, RDH13, SYCP2, PMP22, HHIP, GAB2, ORAI1, NFATC1, KLKB1, GIMAP8, PLGLB1, ACAD10, ZNF329,
VEGFD, IGFBP6, RNF213, LAPTM5, CLEC2D, ZNF440, MAP3K7CL, CES3, RCBTB2, GDF11, RHOF, CD79A, TAF7, TMEM200A, PLXNA4, SPTA1, PDK3, MYBL1, ZNF354C, NCOA2, CEP95, TCIRG1, PKIA, JDP2, ZNF718,
SLC2A3, ADAMTS1, IL12RB1, ARL17B, CIBAR1, ITGA2, LOC102724971, FASN, RNF122, SLC12A6, CHST11, DOCK7, ZNF827, ADAMTS10, SCART1, RECQL, MYORG, LRRC8C, IQGAP2, USF3, CEP55, JAK2, ZIM3, SMIM24, TMEM72,
SLC11A2, PILRA, CHD9, CCDC92, SLC25A20, RUNX1, PLEKHF1, LDLRAD4, CYTH1, ZNF91, CYP20A1, CD2, NRN1, TSHR, PHF19, PIK3R6, MYT1L, CD48, INSIG1, ZNF445, PEX5L, ALOX5AP, FUOM, EPSTI1, INIP,
TNNT3, NAIP, BNIP3L, IL22RA1, SEMA4D, IL32, EPB41L2, ZNF492, FYCO1, AFF3, CHST12, CEP19, SLC4A4, C13orf46, TANK, ITGAL, SCAF11, MAPK11, ITK, NEDD9, TMEM65, RASSF3, CLIC5, RAP1GAP, FEM1C,
NABP1, DPP4, TOX, ARRB1, WIPF1, GAB3, STAT4, KIAA0040, ZNF518B, ZNF491, STRADA, PLPP6, TFCP2, ATL3, DCHS1, MCHR1, GUCY2D, AKAP7, AGO2, FAM90A11, MMD, TSPYL5, ZKSCAN1, TC2N, PIK3C2B,
TERF1, LDLR, ACSL1, CLEC12B, PTPRC, BLTP1, RIGI, DHRS7, ITGA1, SYNE3

Down-regulated or lower (1554):
JMY, AP1G1, TK1, DCAF1, POU3F2, ITGAV, CDCA4, GNG4, MGST3, CACHD1, EXOSC5, SMYD5, CCAR1, RNASEH2B, NEO1, MGA, NAGA, LEO1, NAA15, ADAMTS17, SLC25A17, NUTF2, TIMM44, SNRPA1, UBL3,
RORB, TMCO4, CA8, PPM1L, SELENOT, ETV5, UXT, PSMA3, COQ9, YWHAE, EXOSC8, DNM1, BAG2, RAB11FIP2, CENPVL1, NOLC1, PPIF, NOL8, EIF2B4, NOB1, IPO11, CYCS, LARS1, DIS3L, UBE2E1,
PDGFC, IGFBP3, PANX2, OGN, EML4, PRKAA2, SNU13, MYL12B, TXNDC9, TRUB1, SORD, SSBP1, PRMT5, ASF1A, SEC11C, STS, SLC38A3, TERT, MMACHC, HHEX, PUM3, NOC3L, ATP13A3, RRM2, CCDC86,
DBNDD2, GOPC, STRA6, SMC3, PRDX1, NBPF8, S100A4, LACC1, NDUFV2, NUFIP1, TBL2, RASGRP4, METTL1, PPM1E, TIMM21, PARL, USP21, CEP70, STK32B, ATRNL1, UEVLD, RPL7L1, MAP3K1, FUS, TMX4,
TSPAN15, CCNH, KPNB1, PAK1IP1, ADORA1, XPO4, S100A11, NDUFAF1, MTSS2, DCTN4, PON2, HOXC8, CD1B, ZCCHC2, FIRRM, SALL3, GLRB, IPO4, ELAC1, HNRNPDL, IFRD2, PM20D2, PLCB1, PNMA8B, AMMECR1,
MED6, SS18, XXYLT1, PSIP1, GNAS, ZNF821, INO80, CPAP, TSTD2, TMEM54, SEPHS1, ZMPSTE24, UPF2, MAPRE3, FAM3C, DPEP2, SECISBP2, BCAR1, SLFN11, CACNA1H, MPHOSPH10, DEPDC1B, CHRNA5, MRPS15, RDH14,
BYSL, GPR160, RGS16, DDX49, SUPV3L1, FAN1, NELFCD, HDHD2, PDRG1, HSPD1, SNRPD3, SNRPB, CTCF, BEX3, AARSD1, SFXN1, SLC5A6, PIGU, GLB1L2, POLR3E, TWSG1, YIPF2, CCPG1, AQR, UBE2J1,
HSPA14, ATRN, GLCE, HSP90AB1, SLC30A1, CIRBP, SMIM15, WRAP73, KIF23, GLB1L3, HSP90AA1, EIF4A1, TXNL1, BCL11B, RGS1, MATCAP2, CHUK, MIMS2, NDUFAF4, FSD1, METAP1D, ACADSB, SEC14L3, RNASE7, SLMAP,
PDIA6, SUZ12, DDX3X, SFPQ, RDX, MEX3C, IPO5, CSGALNACT1, ERLIN1, ZNF469, DKC1, COQ6, UBE2G2, MARS1, SH3TC1, UBE2D1, YWHAH, RAVER2, SLC6A9, ACSL4, SDHB, VPS8, ARL13B, BLOC1S2, KCTD9,
NIFK, PYM1, PBRM1, KLHL18, PELI1, OTUD1, REV1, SRSF2, ADARB1, MLLT11, APP, ARF4, FBXO30, CBR1, ASXL2, URI1, MARVELD1, ELOF1, UBR1, IVD, CENPVL3, PRNP, EMC4, SSX2IP, RAB3GAP1,
MFSD2A, SDE2, C11orf58, CDC16, POLR3G, UBE2E3, C5orf15, CRYBG1, DDX52, RCOR1, TSHZ3, MYH10, FEM1B, ZNF697, HINT3, PDE4A, GALE, DIPK2A, TMEM106B, ZC3H15, TTC8, ARFRP1, TM9SF4, SCAMP1, PSMB6,
IL7R, PKNOX1, MECOM, NCBP1, HMCN1, ANKRD35, SH3BP5, XPO7, CSNK1G3, MCM10, GALNT12, POLR1F, PCK2, VPS4B, NDC80, CPOX, DUSP10, GALNT15, KNSTRN, GLYR1, ZNF574, KIF15, CANX, YARS1, PRG2,
GMCL1, PPP2R5C, BTN3A3, PUS7, DYNLT3, STAC, NUBPL, PLGRKT, NCOR2, LDLR, YIPF6, ERAP1, SLC25A26, RIPK4, NDUFAF2, SPRED1, ZIC2, CCT7, GCLM, ETF1, TANC1, PHF21B, NUDT10, PSME4, DNAJC2,
MSANTD3, C5orf22, RBFOX2, TUBE1, RANBP9, TRIP13, BAIAP2, EIF4G3, NR1D1, KATNAL1, AKAP1, EID1, RNF138, QSER1, PSAT1, WDR36, CEBPA, ZNF644, RAPGEF5, NFU1, SUCLA2, ZFP69, EIF6, ELAVL4, UTP18,
IPO9, MPP2, THOC1, RCC1, ZNF629, SPATA31H1, ZMYND8, BCS1L, SF3B6, ZMYND11, RTEL1, ITSN1, HSPA5, PRDX2, POLE3, ECD, EHD4, CDC6, TBC1D16, IMPA2, CCT6A, B3GAT1, TCEAL4, SSBP2, TRIT1,
TSLIG3A, HSF2, SRSF8, LZTFL1, SYNGR1, KBTBD6, LONRF3, TRAP1, SIGMAR1, NCS1, WDR12, STAU1, SIRT1, POLR3K, ANXA7, HSPA9, GYG1, FAHD1, POLR3B, LYRM4, CCNB2, PEX3, SEC24A, MRPS30, ACTR3B,
TMEM158, CD4, AEN, IFT20, CREB1, HTATSF1, ORC3, ANXA4, TASP1, NRDC, TMEM14A, PRELID3B, LIMS1, PHTF1, GPD2, LRIF1, PDHA1, CIAO3, MYB, CDK1, SNUPN, ZWINT, NRIP1, CMSS1, MANEA,
ZNF488, PTPRU, GTPBP4, JAML, PPP1CB, DDX1, GEMIN7, RTRAF, ACY1, ADSL, ATRAID, IDH3B, SLC25A11, PDE3B, SEM1, DDX39B, WDR4, ZNF621, MRRF, KIFBP, ATXN10, TFAP4, MRPS22, SRPK2, COQ8A,
IL26, ZBTB21, ISOC2, GART, ARPP19, ALG8, KIRREL2, FGFR1, LTV1, QSOX2, PLEKHH1, SLC44A1, NASP, CD2AP, TEX15, KBTBD11, COA4, PSMC1, EARS2, SYNGAP1, BNIP1, RAD23B, UNC13B, MPP3, ZSWIM6,
MCTP1, SLC38A5, PRR3, WDR43, RPUSD3, SOX5, PSMA7, RPIA, CDC42BPA, FKBP1A, SKI, PCBP3, DDI2, UBA3, LSM3, ILF2, RBM39, IFT22, NEXMIF, RFC3, MLST8, PSMB5, GRPEL1, DPP8, SHMT1,
TEX10, TRAPPC10, CHD7, PCDHB11, TFB2M, USP32, DNAJA2, TIMP2, DHX35, TIMP1, PLPP1, KIF5C, IGLL1, CRABP1, NOP56, LMAN1, JPT2, CPNE1, NSF, NPTN, ATF5, RIOK1, NIPSNAP2, TMED3, SCFD1,
SARS2, PUM2, DPY19L2, UPF3B, PUDP, ERMARD, NUP153, PPWD1, BAZ1A, PLEKHG1, SNRPC, BOLA3, CHKA, MFN2, MIA3, NUFIP2, NT5C3A, EXOSC2, NUDT11, TSR1, RBBP8, HECTD1, TTC4, ARL4A, CD1E,
HNRNPC, DESI2, CNBP, TXNRD1, CEP170, COIL, HUS1, BTBD1, RUVBL1, APLP2, U2AF1, FJX1, NETO2, PLAU, SPIRE1, PRMT3, TRAM2, EMD, RAG2, SLC27A2, PSMD7, RBBP6, DTX1, ARHGEF39, TXN2,
PSMD6, XRCC4, AUTS2, HAUS1, GCAT, SMC5, ATL2, PLIN4, JAG1, NDUFS4, CDIP1, FASTKD4, GZF1, TIMCC, VPS36, IER3IP1, TMED8, ATP11C, CLASP2, VCL, NARS1, ATAD3A, CSNK2A2, GEMIN6, TFAM,
PTPRM, PMPCB, PDP2, NME1, PPIH, PTPRG, SP4, PCLAF, ANGEL1, UBXN7, SBDS, AVL9, AGPS, SLC7A1, SNX13, PARP2, HNRNPA2B1, POLR2M, VTA1, WDR77, SF3A3, FRMD4B, TP53RK, SMPD3, UCK2,
PDHX, AIMP2, NQO1, TXNDC5, AAGAB, SDAD1, RNMT, SATB1, UCKL1, SRMS, ELP2, CEP128, PPIL4, AKR1C3, UCHL3, TCERG1, PRAG1, SRSF1, PER3, HBS1L, LSM10, RIBC2, TRMT61A, RRP15, NT5C2,
HIGD1A, NF1, CENPVL2, KIF5B, PDCD6IP, DEK, ZNF592, ARPP21, WDR3, HDAC2, RRP1B, GALNT11, RNASEH1, GK, LYST, SPRED2, UBP1, SEPTIN11, EPHB6, ZEB2, ATPSCKMT, TRIM2, SNX6, GAS2, HNRNPR,
FAM174B, MAGOHB, POMGNT2, ZNF23, FLAD1, PSENEN, AIRIM, PLXND1, SYNC, MIS18A, KLHL29, RCN1, HSBP1, BNIP2, PTPN2, TOMM70, GATB, PRPS2, PRPF19, DCPH1, ACSL3, GCLC, GEMIN2, ADORA2B, SPTLC1,
LSM14B, RMDN2, GALNT18, SNRNP40, BCL2L11, HDDC2, NUP155, KIF3B, PITPNB, RSL24D1, FYTTD1, RIMKLA, DSTYK, PANK1, IER3, UTP6, CCNT2, OIP5, ATP5MC1, C20orf204, SPATA13, NLN, NAMPT, NUP58, WNK2,
TWNK, CRYBG3, ESD, ADSS2, NBPF26, PTGR3, TAGLN2, LYAR, ISY1-RAB43, MRGBP, RRAD, FSTL1, NPDC1, FYRD1, MACIR, SNX4, TEX19, AKT1S1, PCGF5, TIAM1, TNPO1, RARS1, NTPCR, EWSR1, PFN2,
ATP5F1E, GRB10, SRP14, ATXN1L, ZNF30, XPOT, PCMTD2, SLC25A37, CSE1L, PCDH10, SERBP1, HMGA2, PYCR1, IFI16, COX5A, H3-3B, DAB2IP, PGAP3, SEPTIN3, MRPL37, NCAPH, MRPS27, RPF1, EIF5AL1, DPH2,
SPAG9, PCSK1N, MRPL3, MAMLD1, ARHGEF11, B4GALT5, SLC3A2, PSMD11, IGF2BP3, NPM1, RAG1, SLC19A2, MRPL50, HACD2, MKRN2, CHCHD3, SRSF6, FGR, SLC29A1, DST, CEBPG, TENT5C, FBXO11, MYO19, CYB5A,
PCOLCE2, COQ2, CLMN, HSPA4, DHFR, CALU, APBB2, DIAPH2, STRN, ARK2C, USP3, GFPT1, DIMT1, GTF3C5, NAA50, MYLIP, SMAD5, ABRAXAS2, UBQLN1, CPSF2, VAV2, HECTD2, PPIE, FECH, MZT1,
RBFA, KIAA1671, SLC33A2, CEBPZ, CCT3, DNAJB11, LDHD, KIAA1143, GADD45GIP1, FRAT2, MOCS3, VRK1, CDK5RAP1, TCEAL9, TSKU, PFDN4, DLGAP3, PABPC4, GATD3, MCAT, CTNNB1, CISD1, PRDM13, NPM3, SMARCA2,
NUDT5, KCMF1, ENTR1, ARG2, UQCRC1, TASOR2, RELCH, VPS25, UBXN10, IMPDH2, RPP30, CCT8, PDIA3, PWP2, OPN3, GPAM, RNPEP, UTP25, SUSD4, ENGASE, DNAJC5, MRTO4, TUBGCP3, PTPN12, GOLM1,
ARPC5L, POLR1A, VSIG2, MRPL20, BTF3L4, DNAJC17, PRC1, FUBP3, GPRIN1, SPIN4, INO80C, SERPINB9, ZMYND19, SLC30A9, BCCIP, NDUFAB1, GID8, DYM, DDX27, SYNDIG1, QTRT2, SLC39A7, FAM53C, GINS1, PODXL,
DDX19B, OGFOD1, MTRR, TTC13, SPTY2D1, ERRFI1, MORF4L1, ATP5F1A, TARDBP, CCNJ, DELE1, MDH1, HMGB1, STXBP5L, SLCO1A2, GTF2F2, TIMM17A, TBX18, METTL17, ZNF853, RNF103-CHMP3, FEZ2, CDC73, TPD52L2, RBM3,
MND1, NUDT19, RSL1D1, IMPDH1, IREB2, MRPL35, MRPS5, PSMA1, IWS1, PSMB7, ANXA1, CTPS1, VAPB, TAF11, DENND6A, PHB1, TUBGCP4, HSD17B8, PPP5C, XPO5, CLPX, PDS5B, TSLIG3B, GPHN, PTCD3,
RCAN2, WDR74, WDR48, KDM5B, ACTL6A, PSMA4, CIPC, SOD1, NOL7, MXI1, TRAK1, UQCRH, FNDC3A, PALS2, POFUT1, LYPLA1, PSMC2, NTMT1, CALB2, ATP5PF, COA7, HMGN5, EIF4G1, GTF3C6, TRMT1L,
SUPT16H, USP39, TIMM23, PMAIP1, UQCC4, DEF8, PSMB2, LMO4, RBM48, MTHFD2, DHX29, GGCT, AMOTL1, LCLAT1, SKA1, ICE1, ESF1, KIF2C, CEP76, THUMPD2, DNAJC6, SH3GL3, ABCA5, PNO1, MFNG,
TEX30, PLXNB1, SARS1, PHYH, VPS35, RAB10, PLEKHA7, DARS2, PSMA6, ACBD3, ATP2B1, TFG, CSTF2, MED22, BUB1B, SLC7A3, RPS24, FAM169A, CYP1B1, CCT5, PNPT1, DUSP11, PLEKHA1, CCNE1, MECR,
LRP12, NECTIN1, TSPAN6, KCNG3, PPA1, SCML2, EPB41L4B, COMMD10, DDX56, SOAT1, HS3ST3B1, MED14, RBBP9, STK26, C6orf120, BCHE, RUSC2, SNX18, PHKA1, TRMT6, NSUN2, FTSJ1, DYNC1LI1, RTCB, TMEM43,
MIER3, GFM1, DPY19L1, NUF2, WDR75, MRM3, HCCS, KLHL21, ADAM9, SRPK1, CD44, EIF3J, SLC25A13, DPH6, HOMER1, PPP1R3D, RLIM, TMEM38B, FANCI, CHEK2, TRIM9, ACTN1, NAT8, RPP40, CCT4,
MTHFSD, IFRD1, AHCTF1, BABAM2, PIK3AP1, SEC23A, EYA3, MRPL19, DPAGT1, USP51, GARS1, EXOC6, BEX4, HPRT1, RIOX2, SDC3, SSB, GOT2, PLAG1, MRS2, YBX3, PRKAA1, PFDN6, PCGF6, SELENOS,
TBCA, PSMB1, AURKA, CHIC1, UTP15, ITGB1BP1, NUDT21, U2SURP, GBE1, LOC102724023, ITPRID2, FZD9, MTHFD1, PLCH1, DNAJC7, CHMP1B, ANP32A, RBM28, AKIRIN1, EPOP, BCLAF1, WDR46, CRIM1, KHDRBS1, GPATCH4,
GMFB, SLC19A1, MINDY1, FTL, METTL3, PGRMC1, SNW1, GGA2, AXIN2, DPY19L3, PRPF38B, NKRF, CLNS1A, SLC12A2, ST8SIA2, RMC1, NAPG, LRPPRC, ADAM17, GNL3, RALGAPA1, MEAF6, IQCB1, SLC35F2, RFFL,
PREPL, ACBD6, ISM1, EXOSC1, GTF2A2, ATP6V1B2, PAM16, ABCE1, SPATC1L, MBLAC2, COPS2, MRPL41, MTREX, CCNC, ZSCAN16, ALG3, BRIX1, GLRX3, TOPBP1, DNPH1, NDUFS5, HAUS2, OXCT1, DDX18, GNAO1,
PAIP1, EI24, SARM1, SACM1L, CDR2, EFNB2, ATP5F1C, GRN, RANBP1, RORC, GIPC3, TBX20, REEP3, RAP1GAP2, EDRF1, EPRS1, TMEM131L, SURF6, DONSON, PRSS12, SCRN1, SASS6, TXNL4A, ALDH1B1, SIAH1,
DNAJC27, BIRC6, ARHGEF40, DYNLT1, MSANTD2, DLAT, AFG3L2, INTS14, E2F3, STXBP3, CHAC2, CDK7, DNAJA4, DENND4A, HMG20A, CCZ1B, COX10, UQCC1, SMAD2, GOLIM4, RAB11A, MAT2A, NOL6, SLC16A1, ENDOD1,
HTATIP2, SNAP23, OAT, NLE1, GNL2, IARS1, MRPL47, MRPL40, TRMT61B, CFAP68, AK1, AKAP12, C1QBP, CCDC50, PHF10, PEX11B, EPHB4, SYNM, NGRN, ZNRF2, GLI3, CAMSAP2, SH2D2A, VAC14, EXOSC7,
FOXJ3, XRN2, PRPF40A, LRRC59, PHF6, ANXA2, HDGFL3, TMEM147, SCO1, CENPH, PCNX1, TMEM231, SNX9, DDX50, DNAJC15, MAPRE1, CDC123, PLS1, CISD2, CACUL1, BCL11A, TES, FBXO5, LRIG3, LGMN,
MAP3K4, ZNRF3, PHLPP1, SLC35D4, KDM1A, NOL10, POLI, NR1D2, FARSB, CETN2, IDH3A, ZBED3, TMEM183A, IDE, CCDC66, MTERF2, ENAH, NOM1, SPAST, RRP12, CTTN, NAE1, SMC6, CLIC4, ELAPOR2,
GEMIN5, POLR1D, RPF2, SLC39A6, AP3B1, JADE3, POLR1B, STAMBP, USP24, CDC25A, CSTF1, ALDH3A2, NIT2, ID2, NUP93, POLDIP2, NUSAP1, PALB2, KNOP1, S100A6, GTF2H4, URB2, PPIP5K1, CUL2, PSMD2,
GRPEL2, TXNRD3, ANO10, CZIB, CCNA2, ARHGAP23, SLC25A21, RPUSD4, PTTG1IP, BAMBI, CWC22, BDH1, TUBGCP5, LEPROT, CIAO2A, EPS8, SURF2, SALL2, SMAD3, KIF3A, MRPL46, ARHGEF25, GPR3, FKBP3, EEF1E1,
SHQ1, NCKAP1, AFG1L, STOML1, DNAAF2, DNAAF3, TMEM214, MBTD1, KDELR2, ATIC, ARHGAP11A, PDCD2L, RRN3, DCTPP1, SKA3, CHST15, UTP11, MCM8, CHRNA3, MIX23, MAGEF1, MRPL52, CBFB, DUT, SUCLG1,
RESF1, TTC33, CABLES2, ZWILCH, GLCCI1, SKIC8, ZNF239, UBE2Q2, PSMD13, TTI1, NAA25, ERI3, BMP4, TXLNG, DIS3, ZNF770, CKAP2, YTHDF1, PRPF31, ZNF232, LARP7, LRRC8D, DAAM1, NUP188, TCP1,
LANCL2, GCHFR, HIF1A, TACC2, HEATR1, NOP16, SMAD4, KPNA3, VBP1, MYC, BTBD3, FLNB, KREMEN1, NPL, ARHGEF10, AFMID, TICRR, PTPRF, DDX20, IGF1R, SNX5, HCN3, GSE1, CD1D, SETD7,
TOMM40, BICD2, PRPF6, AFG2B, ZNF106, MLC1, SNRPD2, FNDC10, WARS1, GPRC5C, DOCK5, GLRX2, GSTM4, CARS2, PIGW, TNIK, CCNI2, ZFR, ASAP2, NREP, SRSF7, RPRD1A, FXYD2, WDR35, NUP42,
CTDSPL2, STX1A, COPS6, HYAL2, MIB1, NOTCH3, MBTPS2, ENOX1, MRPL30, NUP88, ZBTB35, AGRN, ANKRD13C, FIGNL1, TADA1, GNL1, DHX33, MT2A, YRDC, OSBPL9, COA3, COL22A1, SEH1L, YWHAQ, LSM12,
SDC4, NPR2, KARS1, SLC7A11, MTPAP, SELENOI, COX7B, SLIRP, ANKS6, TTC28, CYB5R4, SLC35B1, STXBP5, BMS1, LAPTM4B, BUD23, ZNF608, DTD1, CAMKMT, CRTAC1, AHCYL1, VAPA, RUBCNL, FHL2, REPS1,
TSEN2, CHD1, SLAMF8, ECM1, GTF2H2C, GALNT1, SNX1, UFL1, KEAP1, KIF16B, QRSL1, COG5, MCCC2, ENPP1, PRDM11, RYK, NSFL1C, RPS17, FAM107B, ASS1, SNAPC5, TFDP2, BECN1, KLHL12, MTX3,
WASF3, ANP32E, PMEPA1, RAI1, CETN3, MAPK6, ZIC5, EIF2A, TBC1D8, PRKCI, SPRTN, SNRNP27, GINM1, DNTTIP2, NANP, NOP58, FXN, HADHB, UMPS, EIF2S2, IRAG2, AP3B2, TMOD3, ELOVL4, LRRC58,
ARMC8, ABLIM2, TRIM44, PSMD1
